Organism: Homo sapiens
Source: Harmonizome dataset LINCS L1000 CMAP Signatures of Differentially Expressed Genes for Small Molecules
Set type: small molecule perturbation
Association: gene-small molecule associations by differential expression of gene following small molecule perturbation
Measurement: gene expression by L1000 assay

Increased expression (111):
CAV1, GAS7, MAN2B1, MEGF9, SH3BGRL, POLD4, HSPA1A, DMD, NDNF, TAC1, SAT1, CYB5R1, PLP1, GLRX, RTN3, STOM, EZR, HEY1, CLCA4, LPXN, CRIP2, FKBP1B, GRN, SLC31A2, ATP6V1E1,
CAPG, AKR1B10, EPB41L3, TPP1, PFKFB3, HSPA2, AHNAK, CDKN1C, CA1, EFHD1, NRCAM, ALDOA, RHOBTB3, GNAI2, OPTN, GDE1, ATP6V0C, ADAMDEC1, SERPINB9, KCNN3, CCDC28A, BTG2, PHLDA2, PRKCD, S100A9,
SNN, AKR1C3, CAMK2N1, WIPI1, HTATIP2, 1060P11.3, STX1A, TXNRD1, CAV2, CA2, TFAP2B, UCP2, NHERF1, ATP6V1D, CCNG2, CTSA, SORBS1, ADH1B, CRABP2, CDK2AP2, RAD9A, CLMN, NR4A3, SST, SKAP2,
PBXIP1, MBP, VWA5A, RNF167, CD24, MBNL2, DDAH2, NMT2, SERPINB1, ZNF423, EAF2, FOXO4, NEBL, TKTL1, NDRG2, STMN2, FADS3, MAGEB2, AIM2, RGS13, MCOLN1, SPSB3, CD59, CD8A, TWF2,
METRN, MAN1A1, S100A8, ALDOC, GABARAPL2, G6PD, CCL5, CST6, CDKN1A, ZNF91, ABCG2

Decreased expression (167):
ABCC4, NPM1, HPN, HSPH1, GTF3A, AIMP2, FXN, KIF20A, DLK1, DLGAP5, PYCR1, GREB1, P4HTM, PUM3, MSLN, MTHFD2, TACSTD2, COCH, ADCY1, MRPS30, MYC, CDC25B, CCNA2, RPL37A, TFF1,
LYPLA1, SPDEF, SYNCRIP, HMMR, MTARC1, XPOT, SRSF7, FOXM1, RCN1, NOP16, PUS7, UAP1, HNRNPAB, ANP32B, TMED3, ADI1, GTSE1, CBS, NSMAF, MUC5AC, KRT23, TIMM9, DCTD, TLCD3A, S100P,
HSPA8, HPRT1, TMF1, SEH1L, KIF15, SORBS2, DNAJC9, NKX3-1, ODC1, BDH1, PHGDH, FABP5, VBP1, ALDH5A1, PLCB4, CTSO, TRIM29, XPO1, SLC25A15, STC2, DUT, UBE2C, WDR43, PDGFA, NME4,
TSPAN8, SLC7A1, TP53, SSR4, CBR3, ATIC, TNPO1, ATP6V0E2, EXOSC8, PTX3, NFIB, OBSL1, IARS1, KLK11, DKC1, STK26, AURKA, BIRC5, IFRD2, AHCY, DDX21, TOP2A, ARMCX2, SUMO3, ABCE1,
NME1, STEAP3, SCGB2A1, ADGRE5, PGLS, TMX4, TMPO, GTPBP8, SUCLG2, GCFC2, CENPE, CKAP4, PRDX4, FAS, TRIP13, COMT, PTGIS, GALNT12, FXYD3, ST7, KEAP1, CRTAP, PSMB8, SLC2A10, CTPS1,
RIOX2, GAD1, URI1, SLC19A1, ASPM, GART, AMMECR1, PLK1, DNPH1, NIT2, IRAK1, GNL3, LY6E, NBN, HSPD1, IMPDH2, BUB1, ECT2, SPR, DCXR, IGFBP3, UCK2, ATF5, HMGCS1, PAK1IP1,
PDGFC, AQP3, MRPL12, ING3, ICA1, CEP55, DKK1, CMC4, GALNT7, PCBD1, BOP1, LMNB1, MSMB, PAICS, RXYLT1, HNRNPD, IGFBP7

Set: BRD-K69840642_HDAC6 inhibitor ISOX_VCAP_24.0_h_10.0_um
